Organism: Homo sapiens
Source: Harmonizome dataset Tahoe Therapeutics Tahoe 100M Perturbation Atlas
Set type: drug perturbation
Association: gene-drug perturbation associations by differential expression of gene following drug perturbation
Measurement: gene expression by RNA-seq

Increased expression (76):
- PABPC1 (poly(A) binding protein cytoplasmic 1)
- AKAP12 (A-kinase anchoring protein 12)
- P4HA1 (prolyl 4-hydroxylase subunit alpha 1)
- GAPDH (glyceraldehyde-3-phosphate dehydrogenase)
- NF1 (neurofibromin 1)
- HSP90AB1 (heat shock protein 90 alpha family class B member 1)
- DTNA (dystrobrevin alpha)
- NAP1L1 (nucleosome assembly protein 1 like 1)
- APLP2 (amyloid beta precursor like protein 2)
- NALF1 (NALCN channel auxiliary factor 1)
- MMAB (metabolism of cobalamin associated B)
- ATP13A3 (ATPase 13A3)
- PTK2 (protein tyrosine kinase 2)
- ADAMTS6 (ADAM metallopeptidase with thrombospondin type 1 motif 6)
- MYH9 (myosin heavy chain 9)
- WNK1 (WNK lysine deficient protein kinase 1)
- PGK1 (phosphoglycerate kinase 1)
- ADAM9 (ADAM metallopeptidase domain 9)
- NKD1 (NKD inhibitor of Wnt signaling pathway 1)
- SBF2 (SET binding factor 2)
- LRCH1 (leucine rich repeats and calponin homology domain containing 1)
- PLOD2 (procollagen-lysine,2-oxoglutarate 5-dioxygenase 2)
- GRB10 (growth factor receptor bound protein 10)
- ACTG1 (actin gamma 1)
- SLC2A3 (solute carrier family 2 member 3)
- CMIP (c-Maf inducing protein)
- RPS6 (ribosomal protein S6)
- SERPINE1 (serpin family E member 1)
- P4HB (prolyl 4-hydroxylase subunit beta)
- HSP90AA1 (heat shock protein 90 alpha family class A member 1)
- HNRNPU (heterogeneous nuclear ribonucleoprotein U)
- RERE (arginine-glutamic acid dipeptide repeats)
- RPL39 (ribosomal protein L39)
- PTMA (prothymosin alpha)
- ATP11B (ATPase phospholipid transporting 11B (putative))
- HNRNPC (heterogeneous nuclear ribonucleoprotein C)
- RAB1A (RAB1A, member RAS oncogene family)
- HNRNPA1 (heterogeneous nuclear ribonucleoprotein A1)
- DSCAM (DS cell adhesion molecule)
- MTF2 (metal response element binding transcription factor 2)
- SPAG9 (sperm associated antigen 9)
- PJA2 (praja ring finger ubiquitin ligase 2)
- HSP90B1 (heat shock protein 90 beta family member 1)
- HNRNPA2B1 (heterogeneous nuclear ribonucleoprotein A2/B1)
- MED13 (mediator complex subunit 13)
- OGA (O-GlcNAcase)
- FNDC3B (fibronectin type III domain containing 3B)
- MYCBP2 (MYC binding protein 2)
- CFDP1 (chromatin remodeling protein CFDP1)
- AKAP13 (A-kinase anchoring protein 13)
- HNRNPDL (heterogeneous nuclear ribonucleoprotein D like)
- MAP4K5 (mitogen-activated protein kinase kinase kinase kinase 5)
- RUNX1 (RUNX family transcription factor 1)
- CSNK2A2 (casein kinase 2 alpha 2)
- PAWR (pro-apoptotic WT1 regulator)
- PPFIBP1 (PPFIB scaffold protein 1)
- HIF1A (hypoxia inducible factor 1 subunit alpha)
- ZSWIM6 (zinc finger SWIM-type containing 6)
- TCF7L2 (transcription factor 7 like 2)
- TFG (trafficking from ER to golgi regulator)
- ACTN4 (actinin alpha 4)
- ERRFI1 (ERBB receptor feedback inhibitor 1)
- DDX1 (DEAD-box helicase 1)
- ZBTB20 (zinc finger and BTB domain containing 20)
- ANXA2 (annexin A2)
- PEAK1 (pseudopodium enriched atypical kinase 1)
- EGFR (epidermal growth factor receptor)
- JMJD1C (jumonji domain containing 1C)
- SLC38A1 (solute carrier family 38 member 1)
- TUT4 (terminal uridylyl transferase 4)
- TMTC2 (transmembrane O-mannosyltransferase targeting cadherins 2)
- ARID4B (AT-rich interaction domain 4B)
- TM9SF3 (transmembrane 9 superfamily member 3)
- SND1 (staphylococcal nuclease and tudor domain containing 1)
- LRRFIP1 (LRR binding FLII interacting protein 1)
- ZFAND3 (zinc finger AN1-type containing 3)

Decreased expression (71):
- TRIO (trio Rho guanine nucleotide exchange factor)
- HMGA2 (high mobility group AT-hook 2)
- IGFBP3 (insulin like growth factor binding protein 3)
- EXT1 (exostosin glycosyltransferase 1)
- TPT1 (tumor protein, translationally-controlled 1)
- MT2A (metallothionein 2A)
- CDH13 (cadherin 13)
- CXCL8 (C-X-C motif chemokine ligand 8)
- SIPA1L3 (signal induced proliferation associated 1 like 3)
- PDE10A (phosphodiesterase 10A)
- RABGEF1 (RAB guanine nucleotide exchange factor 1)
- GBE1 (1,4-alpha-glucan branching enzyme 1)
- PSD3 (pleckstrin and Sec7 domain containing 3)
- RPS25 (ribosomal protein S25)
- RPS12 (ribosomal protein S12)
- MCL1 (MCL1 apoptosis regulator, BCL2 family member)
- HSPA5 (heat shock protein family A (Hsp70) member 5)
- IGF2 (insulin like growth factor 2)
- MYO1E (myosin IE)
- RPS19 (ribosomal protein S19)
- RB1CC1 (RB1 inducible coiled-coil 1)
- PRKCA (protein kinase C alpha)
- VCL (vinculin)
- RPL23 (ribosomal protein L23)
- NAV2 (neuron navigator 2)
- ATP11A (ATPase phospholipid transporting 11A)
- NDRG1 (N-myc downstream regulated 1)
- LDHA (lactate dehydrogenase A)
- TMSB10 (thymosin beta 10)
- FTL (ferritin light chain)
- UBR3 (ubiquitin protein ligase E3 component n-recognin 3)
- STC1 (stanniocalcin 1)
- MAP4K4 (mitogen-activated protein kinase kinase kinase kinase 4)
- HERC4 (HECT and RLD domain containing E3 ubiquitin protein ligase 4)
- GOLGA4 (golgin A4)
- ERO1A (endoplasmic reticulum oxidoreductase 1 alpha)
- TRPM7 (transient receptor potential cation channel subfamily M member 7)
- ENO1 (enolase 1)
- EFNA5 (ephrin A5)
- ANKRD17 (ankyrin repeat domain 17)
- LRBA (LPS responsive beige-like anchor protein)
- DST (dystonin)
- FN1 (fibronectin 1)
- SMYD3 (SET and MYND domain containing 3)
- FRMD5 (FERM domain containing 5)
- GMDS (GDP-mannose 4,6-dehydratase)
- GSK3B (glycogen synthase kinase 3 beta)
- ASPH (aspartate beta-hydroxylase)
- INTS6 (integrator complex subunit 6)
- DOCK4 (dedicator of cytokinesis 4)
- RPL34 (ribosomal protein L34)
- SPDYA (speedy/RINGO cell cycle regulator family member A)
- ETNK1 (ethanolamine kinase 1)
- OXR1 (oxidation resistance 1)
- MT1X (metallothionein 1X)
- STAU1 (staufen double-stranded RNA binding protein 1)
- GOLGB1 (golgin B1)
- BDP1 (BDP1 general transcription factor IIIB subunit)
- KMT2C (lysine methyltransferase 2C)
- RBPJ (recombination signal binding protein for immunoglobulin kappa J region)
- ATXN1 (ataxin 1)
- CNKSR3 (CNKSR family member 3)
- LUC7L3 (LUC7 like 3 pre-mRNA splicing factor)
- CDKAL1 (CDKAL1 threonylcarbamoyladenosine tRNA methylthiotransferase)
- PEG10 (paternally expressed 10)
- STK24 (serine/threonine kinase 24)
- MBOAT2 (membrane bound glycerophospholipid O-acyltransferase 2)
- RPS8 (ribosomal protein S8)
- SGIP1 (SH3GL interacting endocytic adaptor 1)
- LCOR (ligand dependent nuclear receptor corepressor)
- VIM (vimentin)

Gene set: Belinostat_NCI-H596
Belinostat perturbation in NCI-H596 cell line (Tahoe Therapeutics)
